Organism: Homo sapiens
Source: Enrichr library LINCS L1000 Chem Pert
Set type: genes differentially expressed after treatment with a drug or compound
Resource: https://clue.io/

Up-regulated or higher (19):
- CCNA2 (cyclin A2)
- CBFA2T2 (CBFA2/RUNX1 partner transcriptional co-repressor 2)
- NOTCH1 (notch receptor 1)
- ALG12 (ALG12 alpha-1,6-mannosyltransferase)
- CHRDL1 (chordin like 1)
- NPM1 (nucleophosmin 1)
- HSPA1L (heat shock protein family A (Hsp70) member 1 like)
- ITGB6 (integrin subunit beta 6)
- CDKN2D (cyclin dependent kinase inhibitor 2D)
- APC (APC regulator of Wnt signaling pathway)
- CAPN10 (calpain 10)
- CYSLTR2 (cysteinyl leukotriene receptor 2)
- ANGEL2 (angel homolog 2)
- NPR2 (natriuretic peptide receptor 2)
- ITGB5 (integrin subunit beta 5)
- KLHL20 (kelch like family member 20)
- DLGAP1 (DLG associated protein 1)
- CYP2R1 (cytochrome P450 family 2 subfamily R member 1)
- GULP1 (GULP PTB domain containing engulfment adaptor 1)

Down-regulated or lower (50):
- ZC2HC1C (zinc finger C2HC-type containing 1C)
- C8A (complement C8 alpha chain)
- LAGE3 (L antigen family member 3)
- ICA1 (islet cell autoantigen 1)
- HGF (hepatocyte growth factor)
- TGFBR2 (transforming growth factor beta receptor 2)
- TPM1 (tropomyosin 1)
- GDF2 (growth differentiation factor 2)
- CHD9 (chromodomain helicase DNA binding protein 9)
- CDC25A (cell division cycle 25A)
- GRK3 (G protein-coupled receptor kinase 3)
- EED (embryonic ectoderm development)
- AMD1 (adenosylmethionine decarboxylase 1)
- HNRNPH2 (heterogeneous nuclear ribonucleoprotein H2)
- CALR (calreticulin)
- GUCY1A2 (guanylate cyclase 1 soluble subunit alpha 2)
- ANKRD36BP2 (ankyrin repeat domain 36B pseudogene 2)
- SACK1E (scaffolding CK1 anchoring protein E)
- DCAKD (dephospho-CoA kinase domain containing)
- GABRG2 (gamma-aminobutyric acid type A receptor subunit gamma2)
- OXCT1 (3-oxoacid CoA-transferase 1)
- TIMM17B (translocase of inner mitochondrial membrane 17B)
- BCL6 (BCL6 transcription repressor)
- H2BC5 (H2B clustered histone 5)
- ARL1 (ARF like GTPase 1)
- ADCY1 (adenylate cyclase 1)
- CIAO3 (cytosolic iron-sulfur assembly component 3)
- JMJD6 (jumonji domain containing 6, arginine demethylase and lysine hydroxylase)
- CES3 (carboxylesterase 3)
- DOK4 (docking protein 4)
- LSR (lipolysis stimulated lipoprotein receptor)
- DDOST (dolichyl-diphosphooligosaccharide--protein glycosyltransferase non-catalytic subunit)
- FOLH1 (folate hydrolase 1)
- LYRM1 (LYR motif containing 1)
- PIP4K2B (phosphatidylinositol-5-phosphate 4-kinase type 2 beta)
- IL1B (interleukin 1 beta)
- QTMAN (queuosine-tRNA mannosyltransferase)
- ATP8B4 (ATPase phospholipid transporting 8B4 (putative))
- CLTCL1 (clathrin heavy chain like 1)
- CDKL5 (cyclin dependent kinase like 5)
- ACTR5 (actin related protein 5)
- HNRNPL (heterogeneous nuclear ribonucleoprotein L)
- NOP14-AS1 (NOP14 antisense RNA 1)
- DUSP3 (dual specificity phosphatase 3)
- KIFBP (kinesin family binding protein)
- CNOT4 (CCR4-NOT transcription complex subunit 4)
- PSME2 (proteasome activator subunit 2)
- CASP3 (caspase 3)
- MYL9 (myosin light chain 9)
- DSN1 (DSN1 component of MIS12 kinetochore complex)

Gene list: CPC014 VCAP 24H-BRD-K52911425-10.0
